# AD-11-RL84_0.01uM

Organism: Homo sapiens
Source: Harmonizome dataset NIBR DRUG-seq U2OS MoA Box Gene Expression Profiles
Set type: drug perturbation
Association: gene-drug perturbation associations by differential expression of gene following drug perturbation
Measurement: gene expression by RNA-seq

Dose=0.01uM, 4-({2-[(4-bromophenyl)(methyl)amino]-1H-1,3-benzodiazol-5-yl}oxy)-N-methylpyridine-2-carboxamide, Raf kinase B Inhibitors;Raf kinase C Inhibitors targeting BRAF, RAF1 (Novartis, 10217017)

Increased expression (1):
- SERP1 (stress associated endoplasmic reticulum protein 1)

Link: https://pubchem.ncbi.nlm.nih.gov/compound/10217017
